Gene list: Crizotinib (hydrochloride)_J82
Species: Homo sapiens
Database: Harmonizome dataset Tahoe Therapeutics Tahoe 100M Perturbation Atlas
Description: Crizotinib (hydrochloride) perturbation in J82 cell line (Tahoe Therapeutics)
Set type: drug perturbation
Association: gene-drug perturbation associations by differential expression of gene following drug perturbation
Measurement: gene expression by RNA-seq

Increased expression (100):
MYH9, CALR, FLNA, PPP1R15A, SOD2, ARGLU1, CANX, HNRNPA1, HNRNPA2B1, TSC22D2, SF3B2, HNRNPU, HSPA5, KRT18, L1CAM, SPTAN1, ABTB2, INTS6, HNRNPH1, SMAD3, PDIA4, CRIM1, HSP90AB1, EIF4G1, TLE4,
GLS2, PTPRJ, HLA-E, DDX3X, RAD23B, VCL, RPL13A, DENND5A, BRD2, NUMA1, SUPT5H, HMGB2, SPTBN1, SEC61A1, YWHAG, PTMA, PPP1R15B, SERINC1, NASP, BHLHE40, APLP2, NPM1, ELOVL5, HLA-C, COL7A1,
PHRF1, CTNNBL1, KDM3A, DPM1, UBQLN1, ATP13A3, TRA2A, ZSWIM6, FAR1, ACTN4, EZH2, NFE2L1, PLEC, PLK2, CASC3, TFRC, SMG7, COL12A1, EIF4A3, TGFB2, NUP153, SFPQ, ABCF1, CEP250, APP,
BASP1, FXR1, BTAF1, RANBP9, TNFAIP2, RPL14, ACIN1, SUCO, COL4A2, TRA2B, HBP1, SND1, DDX27, CORO1C, RAD21, CDC73, LRRC59, GNL2, IFRD1, SLIT2, OS9, SEPTIN9, RPS9, GANAB, TUFT1

Decreased expression (100):
- GAPDH (glyceraldehyde-3-phosphate dehydrogenase)
- NDRG1 (N-myc downstream regulated 1)
- IGFBP3 (insulin like growth factor binding protein 3)
- FN1 (fibronectin 1)
- NALF1 (NALCN channel auxiliary factor 1)
- CD44 (CD44 molecule (IN blood group))
- DLG1 (discs large MAGUK scaffold protein 1)
- MT2A (metallothionein 2A)
- HLA-B (major histocompatibility complex, class I, B)
- ABI3BP (ABI family member 3 binding protein)
- POTEF (POTE ankyrin domain family member F)
- PLOD2 (procollagen-lysine,2-oxoglutarate 5-dioxygenase 2)
- GBE1 (1,4-alpha-glucan branching enzyme 1)
- ENO1 (enolase 1)
- AKAP12 (A-kinase anchoring protein 12)
- UGCG (UDP-glucose ceramide glucosyltransferase)
- ABCA1 (ATP binding cassette subfamily A member 1)
- RPS6 (ribosomal protein S6)
- ACTG1 (actin gamma 1)
- DEK (DEK proto-oncogene)
- PHACTR1 (phosphatase and actin regulator 1)
- ANXA2 (annexin A2)
- F3 (coagulation factor III, tissue factor)
- SMURF2 (SMAD specific E3 ubiquitin protein ligase 2)
- RAI14 (retinoic acid induced 14)
- ERBIN (erbb2 interacting protein)
- SIPA1L3 (signal induced proliferation associated 1 like 3)
- RPL35A (ribosomal protein L35a)
- DTNA (dystrobrevin alpha)
- ASPH (aspartate beta-hydroxylase)
- MARCKS (myristoylated alanine rich protein kinase C substrate)
- UBA6 (ubiquitin like modifier activating enzyme 6)
- FOSL1 (FOS like 1, AP-1 transcription factor subunit)
- EXT1 (exostosin glycosyltransferase 1)
- TXNRD1 (thioredoxin reductase 1)
- KPNB1 (karyopherin subunit beta 1)
- MAP4 (microtubule associated protein 4)
- ZFP36L1 (ZFP36 like 1 zinc finger CCCH-type)
- PDIA3 (protein disulfide isomerase family A member 3)
- DCBLD2 (discoidin, CUB and LCCL domain containing 2)
- ZBTB20 (zinc finger and BTB domain containing 20)
- MT1X (metallothionein 1X)
- ZNF432 (zinc finger protein 432)
- MMP12 (matrix metallopeptidase 12)
- TRIO (trio Rho guanine nucleotide exchange factor)
- OSMR (oncostatin M receptor)
- GOLGA4 (golgin A4)
- ZMYND8 (zinc finger MYND-type containing 8)
- ANKRD12 (ankyrin repeat domain 12)
- RBMS3 (RNA binding motif single stranded interacting protein 3)
- PTPN14 (protein tyrosine phosphatase non-receptor type 14)
- SMC4 (structural maintenance of chromosomes 4)
- PTK2 (protein tyrosine kinase 2)
- DST (dystonin)
- MAP1B (microtubule associated protein 1B)
- SEMA5A (semaphorin 5A)
- PTBP3 (polypyrimidine tract binding protein 3)
- KTN1 (kinectin 1)
- PFN1 (profilin 1)
- UACA (uveal autoantigen with coiled-coil domains and ankyrin repeats)
- NAV1 (neuron navigator 1)
- HSP90AA1 (heat shock protein 90 alpha family class A member 1)
- CENPF (centromere protein F)
- LDHA (lactate dehydrogenase A)
- AKT3 (AKT serine/threonine kinase 3)
- FNDC3B (fibronectin type III domain containing 3B)
- SRGAP1 (SLIT-ROBO Rho GTPase activating protein 1)
- SERPINE1 (serpin family E member 1)
- TPT1 (tumor protein, translationally-controlled 1)
- STK4 (serine/threonine kinase 4)
- CCND1 (cyclin D1)
- UBE2E2 (ubiquitin conjugating enzyme E2 E2)
- RHOBTB3 (Rho related BTB domain containing 3)
- VIM (vimentin)
- PRKDC (protein kinase, DNA-activated, catalytic subunit)
- ANKRD28 (ankyrin repeat domain 28)
- S100A10 (S100 calcium binding protein A10)
- ITCH (itchy E3 ubiquitin protein ligase)
- YWHAB (tyrosine 3-monooxygenase/tryptophan 5-monooxygenase activation protein beta)
- WSB1 (WD repeat and SOCS box containing 1)
- TEAD1 (TEA domain transcription factor 1)
- RTN4 (reticulon 4)
- LMAN1 (lectin, mannose binding 1)
- WNT5B (Wnt family member 5B)
- PKM (pyruvate kinase M1/2)
- NAV2 (neuron navigator 2)
- SDK1 (sidekick cell adhesion molecule 1)
- HPS3 (HPS3 biogenesis of lysosomal organelles complex 2 subunit 1)
- EGFR (epidermal growth factor receptor)
- ACTR2 (actin related protein 2)
- S100A6 (S100 calcium binding protein A6)
- TPM1 (tropomyosin 1)
- LOC112694756 (uncharaterized LOC112694756)
- DIAPH3 (diaphanous related formin 3)
- LIMCH1 (LIM and calponin homology domains 1)
- ATRX (ATRX chromatin remodeler)
- NF1 (neurofibromin 1)
- NIPBL (NIPBL cohesin loading factor)
- NUCKS1 (nuclear casein kinase and cyclin dependent kinase substrate 1)
- PODXL (podocalyxin like)
